# Losmapimod

Organism: Homo sapiens
Source: Enrichr library LINCS L1000 Chem Pert Consensus Sigs
Set type: genes differentially expressed after treatment with a drug or compound
Resource: https://maayanlab.cloud/sigcom-lincs/#/Download

Up-regulated or higher (249):
S100A2 TMSB15A XRCC6 GPC3 UBE2C MT1F INPP5A KRT19 ITGAE PDZRN3 DKK3 HOXB2 WNT5A FGFR2 HLA-DQB1 CDH1 GSTM3 APOA2 RIN2 RANBP1 CXCL12 DAAM2 GNMT AHSG PIK3CD
CDCA4 MICAL2 ALDOA GINS1 SELENBP1 AKR7A3 SCGB2A1 SNRPB KIF20A GPM6B ESR1 THBD SERPINI1 XRCC5 ID1 RPL10 EGLN3 SPON1 DACT1 RNASE6 PTGER2 OSR2 APEX1 HLA-DQA1 KRT18
FGL2 ATP9A MCM5 S100A10 SNAI2 OVOL2 TAGLN CYP4B1 CNPY3 ANXA6 RNF130 ADO AKR7A2 NID1 STC2 RNASEH2A PEG3 PTGIS EEF1D IMPA2 RASSF2 TUBB6 PDGFRL CRISPLD2 CBS
EPHX1 SERPINA1 CRIP1 MB CCL2 LMNB1 HNRNPM RPS4Y1 SDC2 MMP2 AGT SH3BP4 COL1A2 IL1R1 EEF1A2 SRSF6 CILP DPYSL2 MATN2 DCP2 CLEC4A SPARC FGFR3 AUTS2 BST2
IL7R VCAN ZC2HC1A CX3CR1 IGSF6 HSPA8 ENPP1 CKB APOB KCNE4 SERPINF1 DNAJC22 TYMS NREP CLEC7A CA2 EGR3 LRIG1 PITX1 PUF60 IFITM3 ANOS1 ASRGL1 FBLN1 IFITM1
FOLR1 SCGB1D2 UBE2G2 NUP85 TBX3 DPYSL3 POLR2E SKAP2 ENO1 LY6E ZFP36L1 MAF CCNB2 IL17RB PER3 NRGN SORL1 CD99 MYO5C GCHFR FXYD6 BDH2 ADIRF MLPH ACKR3
PDGFRA IQGAP2 CD93 AFP RAB17 THBS1 GNG11 OLFML3 PID1 AMIGO2 NMU LRRC17 TRMT5 OAT PDZD2 CD302 DLC1 COL6A1 IL10RA ZCCHC14 TGFBI CADM1 SERPINA6 DPT APOA1
IFRD2 ETS2 CHN1 CST3 SET TEAD4 HNMT RCAN2 F3 EMP2 FOXF1 HELLS CDC20 GPX1 MCM2 HIC2 ANGPTL2 GLT8D2 NEFH HAT1 ISG15 SMARCA1 PFKL MDK NANOG
TFRC KRT8 THY1 DNMT3B NBL1 YTHDF1 SCUBE2 MUC16 LAPTM4B LAMP5 TNS3 LIN28A PLLP MEIS1 NUAK1 PRDX2 EIF5A G0S2 OXA1L TMT1A LOX CPE GINS2 PLK2 CHST15
PFKFB3 AURKB SFRP1 GREM1 UGP2 NDN FZD5 ADH5 SLC27A3 DNAJA3 ZCCHC24 JPT1 UGT2B28 ATP10A PXDN STUB1 CTSV PLCXD1 SIRT3 PDGFC MN1 MAFB ALB IFITM2

Down-regulated or lower (247):
ABCB1, ABCC3, ABCG1, ABHD4, ACP6, AHI1, AKR1C3, ALDH1A1, ALDH3A1, AMACR, ANGPT1, ANXA13, AP5M1, APOD, AREG, ARHGEF3, ARID1A, ARID4B, ASNS, ATP10B, ATP1A1, ATP5IF1, ATP8B4, BCL3, BMI1,
BMP1, BMP7, CA12, CASP10, CASP2, CAVIN2, CCDC59, CCDC91, CCL18, CD38, CD58, CD9, CDH17, CDK19, CEMIP, CERS6, CHI3L1, CHI3L2, CHUK, CIAO3, CITED1, CLCN3, CLPTM1, COCH, COG5,
COL4A2, COX6A1, COX6B1, COX7B, CRCT1, CRYBG1, CST7, CSTA, CTSD, CTSG, CXCL5, CXCL8, CYP1A1, CYP1B1, CYP51A1, DEFB4A, DHX40, DLD, DMPK, DNAJB9, DNAJC6, DSG3, DUOX2, DUSP5, E2F2,
EAF2, EML2, EMP1, EMX2, ERCC5, ETHE1, FAM3C, G6PD, GAP43, GCLM, GCNT3, GNL2, GPRC5A, GYPC, HACD1, HBD, HBS1L, HDDC2, HMG20B, HOPX, HSD17B12, HSPG2, HTATIP2, IFRD1, IGFBP2,
IKBKE, IL13RA2, IL18, IL2RG, ISG20, ITGB4, JUNB, KCNJ16, KCNN4, KCTD13, KIF5B, KLHDC10, KLK10, KLK11, KLK6, KRCC1, KRT13, KRT14, KRT15, KRT20, KRT6A, KRT81, LCN2, LGALS4, LTF,
MAL, MAOA, MARK4, MBD2, MCOLN1, ME1, MEAF6, MED13, MEF2C, MERTK, MFGE8, MMP12, MMP7, MMRN1, MTA1, MYB, MYO6, NAMPT, NAPA, NDUFA1, NDUFA3, NFATC3, NOX1, NRCAM, NSDHL,
NT5E, PCDH9, PCSK1N, PDCD4, PERP, PFKM, PI3, PLA2G2A, PLA2G4C, PNKP, POSTN, POU2AF1, PPBP, PRAME, PRELID3B, PRKD2, PTBP3, PTGES, PTP4A1, RAB11A, RAD23B, RARRES1, RDH11, REG1B, RFK,
RHCG, RIT1, RND3, RPRD2, RTCA, S100A7, S100A8, S100A9, S100P, SCARB2, SCEL, SCN3A, SCRG1, SEL1L3, SERPINA3, SERPINB3, SLC26A2, SLC2A5, SLC38A1, SLC7A1, SMARCC2, SNCA, SORBS2, SPINK2, SPP1,
SPRR1B, SPTBN1, SQSTM1, SRGN, SSX1, ST3GAL4, STK26, STK38L, SYT1, TBC1D31, TCAF1, TCN1, TCTA, TENM1, TERF2IP, TESC, TG, TGFA, TGFBR2, TGM2, TIE1, TIMM22, TKTL1, TLK2, TNFRSF17,
TPD52, TPD52L1, TRAPPC3, TRIM16, TRPM4, TSHR, TSPAN7, TUT7, TVP23B, TXNIP, UBA6, UCHL1, UGCG, UPF3A, UQCRH, USH1C, VSIG4, YME1L1, ZFP36, ZIC1, ZNF277, ZNF580
